Gene set: CRCGN011_HEPG2_24H:P12
Species: Homo sapiens
Database: Harmonizome dataset Carcinogenome Chemical Perturbation Carcinogenicity Signatures
Description: promethazine 1.26 um perturbation at 24 h in HEPG2 (Carcinogenome)
Set type: small molecule perturbation
Association: gene-small molecule perturbation associations by differential expression of gene following small molecule perturbation
Measurement: gene expression by L1000 assay

Increased expression (18):
STIMATE, PPARG, CHN1, ATP11B, LSR, SKIC2, MEST, TIMM22, GARRE1, GPER1, DIPK1A, JADE2, SATB1, UFM1, CORO1A, RRS1, NEO1, MBNL1

Decreased expression (20):
- ZNF586 (zinc finger protein 586)
- USP6NL (USP6 N-terminal like)
- PLK1 (polo like kinase 1)
- UBE3C (ubiquitin protein ligase E3C)
- ST6GALNAC2 (ST6 N-acetylgalactosaminide alpha-2,6-sialyltransferase 2)
- GNAS (GNAS complex locus)
- PCNA (proliferating cell nuclear antigen)
- DNAJC15 (DnaJ heat shock protein family (Hsp40) member C15)
- CPSF4 (cleavage and polyadenylation specific factor 4)
- NRIP1 (nuclear receptor interacting protein 1)
- ZNF304 (zinc finger protein 304)
- HLA-DMA (major histocompatibility complex, class II, DM alpha)
- ZNF587B (zinc finger protein 587B)
- PSRC1 (proline and serine rich coiled-coil 1)
- ZNF587 (zinc finger protein 587)
- ZNF134 (zinc finger protein 134)
- DLX6 (distal-less homeobox 6)
- MANEA (mannosidase endo-alpha)
- ZNF419 (zinc finger protein 419)
- MYL7 (myosin light chain 7)
